CA1 Pyramidal Neuron-Enriched Genes PMID25700174
Mus musculus, Enrichr library HDSigDB Mouse 2021

Study: PMID:25700174
Set type: gene signatures collected for Huntington's disease research
Resource: https://www.hdinhd.org/

Genes (360):
Abhd17c, Abi1, Acot4, Actl6b, Actr2, Actr3, Adamts7, Add2, Adgrg2, Adgrl3, Adra1d, Adra2c, Aff3, Agap3, Agfg2, Ahi1, Ajm1, Alox12b, Aloxe3, Amz1, Ano5, Ap1s1, Ap2b1, Ap3b2, Apela,
Ar, Arf1, Arf5, Arhgap39, Arhgef28, Arhgef9, Ark2c, Arl15, Arpc2, Arpc5, Arsj, Asap2, Asphd2, B3gat1, B4galnt1, Bag4, Bcr, Bhlhe22, Brd9, C1qtnf12, C2cd2l, C2cd4b, Cacna1e, Cacng8, Cadm2,
Camsap3, Camta2, Casd1, Ccdc112, Ccdc177, Ccdc32, Ccdc85b, Ccdc88c, Cdc25b, Cdc40, Cdk17, Cds1, Celf1, Celsr2, Chd3, Chrd, Chrm5, Chst1, Chst15, Clcnkb, Coq8a, Cpne6, Cpsf2, Cpt1c, Crym,
Csmd1, Cstf3, Ctnnd2, Cys1, Dagla, Dancr, Dapk1, Dcakd, Dcbld1, Dclk2, Dcn, Depdc7, Diaph3, Dio3, Dlgap4, Doc2b, Dock4, Dpf1, Dpyd, Drd5, Dscaml1, Dtnbp1, Dtwd1, Dusp4, Efcab6,
Efr3a, Eid1, Elk1, Epha6, Ephb2, Etv1, Evc2, Faah, Fat4, Fbn1, Fbn2, Fgf10, Fkbp1a, Fkbp5, Fndc4, Foxo6, Fras1, Ftx, Gabbr1, Gabra5, Gal3st3, Galnt16, Galnt17, Galnt3, Gapdhrt2,
Garem1, Gnaq, Gpd2, Gpr151, Gpr161, Gpr25, Gpr39, Gpr45, Gpr63, Grem1, Grid1, Grin2a, Grina, Gse1, Has3, Hectd2, Hs6st3, Htr4, Hunk, Ido2, Ifngr2, Insl5, Irak1bp1, Itgbl1, Jph1,
Jph4, Kbtbd11, Kcna4, Kcnb2, Kcng2, Kcnq3, Klf16, Klhl22, Klhl3, Klk7, Krt2, Krt79, Ksr1, Lct, Lenep, Lmo1, Lmo7, Lrfn2, Lrrc7, Lrrc73, Lrrn2, Lrrn4, Lypd1, Lzts3, Mageb16,
Magee2, Map4, Marchf3, Mast3, Matk, Matn2, Mc4r, Mchr1, Mcub, Meg3, Megf11, Megf9, Mei4, Miat, Mical2, Mims2, Mir22hg, Mrtfa, Msra, Mst1r, Mtus2, Myh7, Naa38, Napg, Nat14,
Nbea, Nckap1, Ncoa7, Ndst3, Ndst4, Nedd4l, Nlgn1, Noct, Nos1, Nos1ap, Npas2, Npbwr1, Npdc1, Nphp4, Npr3, Nr4a2, Nrip1, Nsun7, Ntn3, Ntng1, Ogfod1, Onecut2, Orai2, Osbpl6, Otub2,
Palm3, Pcdh19, Pcdhb15, Pck2, Pde10a, Pfn2, Pianp, Pip4k2c, Pip5k1a, Pkp2, Pla2g4b, Plch2, Plcz1, Plpp6, Plxna1, Plxnc1, Pole4, Popdc1, Pou3f1, Ppfia2, Ppp1r14c, Ppp4r4, Prag1, Prickle2, Prkab2,
Prkag2, Prnp, Psd3, Psrc1, Ptprs, Ptpru, Pwwp2b, Pxdn, Pygo1, Rab3d, Rab3ip, Rae1, Ramacl, Rap2b, Rapgefl1, Rasal1, Rbbp7, Rbfox2, Rbm43, Rem2, Retn, Rgs11, Ripor1, Rnf150, Rock2,
Rogdi, Rps6kl1, Rpusd1, Rspo2, Rtf1, Rtl4, Runx1t1, Runx2, Rxrg, Samd5, Sema6b, Septin9, Sertm1, Sez6l, Sh3bp5, Sh3rf1, Shank2, Sinhcaf, Sipa1l3, Slc16a14, Slc26a4, Slc4a7, Slc9a2, Slc9a4, Slit1,
Slitrk3, Slitrk5, Snhg10, Sorl1, Sowaha, Speg, Spin1, Spink8, Srgap3, Sstr3, Sstr4, Ssx2ip, St7, St8sia3, Stim2, Stk26, Stxbp5, Sub1, Susd6, Syngap1, Syt17, Tacr3, Tamalin, Tanc1, Tbata,
Tceal3, Tenm4, Thrb, Thsd7b, Tmem150c, Tmem200a, Tmem74, Tmem8b, Tnfrsf25, Tnr, Traip, Trank1, Trio, Ttc19, Tub, Unc13b, Unc79, Usp27x, Usp46, Vegfd, Wasl, Wfs1, Wipf3, Wscd2, Xkr4,
Ydjc, Ypel1, Ywhaz, Zc3h12b, Zfp92, Zfp957, Zranb3, Zscan18, Zswim5, Zyg11b
